Organism: Mus musculus
Source: Enrichr library RNAseq Automatic GEO Signatures Mouse
Set type: genes differentially expressed between conditions of a GEO RNA-seq study

Up-regulated or higher (250):
0610030E20Rik, 2510009E07Rik, 2610008E11Rik, Aatk, Abca5, Abcc5, Actr5, Acvr1, Adamts14, Adgrg1, Adprm, Ahsa1, Alcam, Alox8, Alpl, Ankhd1, Ankrd9, Arhgap39, Arhgef15, Arid3a, Arl4c, Art2b, Atf3, Atp10d, Atp6v0a1,
AW011738, AW822252, BC005561, BC037034, Blcap, Bod1l, Btbd2, Btnl9, Cacybp, Camkk2, Casp12, Ccdc71l, Ccr5, Cdc37l1, Cfb, Chordc1, Chpt1, Chst15, Coch, Comt, Cpox, Csf1r, Cttn, Cttnbp2nl, Cxcl3,
Cyp17a1, Cystm1, Dcstamp, Ddx43, Dexi, Diaph2, Dnaja1, Dnaja4, Dnajb1, Dnajc13, Dock10, Dtx4, E2f6, Egr4, Ei24, Ephb4, Esyt2, Fhdc1, Fhl3, Flrt3, Fndc1, Fpgt, Gab2, Galnt2, Garre1,
Gata4, Gca, Gcnt1, Rgs16, Gins3, Gm10300, Gm13477, Gm15427, Gm15459, Gm1972, Gm20521, Gm27029, Gm4149, Gm4613, Gm5641, Gm7336, Gm7389, Gpc1, Gpr21, Gpr84, Gprasp2, Gprin3, Grsf1, Gstm3, Hapstr1,
Havcr2, Hdgf, Hmox1, Hras, Hs2st1, Hsp90aa1, Hsp90ab1, Hspa1a, Hspa1b, Hspb1, Hspd1, Hspe1, Hsph1, Ifi44, Iftap, Igha, Ighv1-81, Il10, Il12rb2, Il17rc, Ino80b, Inppl1, Ints5, Ints8, Itgb1,
Itih4, Kcnb1, Kitl, Klhl7, Kpna4, Lepr, Lrrc47, Maf, Magee2, Map3k10, Map7d1, Mastl, Mfsd6, Mmp10, Mpnd, Mxra8, Naa30, Naip2, Natd1, Nnt, Npffr1, Nphp1, Hrg, Ogfrl1, Or2y8,
Orai1, Otud1, P2ry2, Pakap, Pcyt1a, Pde6a, Peds1, Perp, Pex26, Pgbd1, Phf21b, Phrf1, Pid1, Pidd1, Pik3c2b, Pkn1, Plau, Plekhm1, Pls3, Ppm1b, Ppm1k, Ppp2r2d, Prickle1, Procr, Psenen-ps,
Ptgs2, Ptpra, Pmp22, Rab22a, Rab4a, Rangap1, Rarg, Rasgrf2, Rev1, Rfxap, Rimkla, Rnf11, Rnf43, RP23-296K6.1, Rpl38, Rpp25, Rps25, Rps29, Rps6kc1, Rragd, Runx3, S1pr5, Samtor, Septin11, Sfpq,
Shisa9, Siah2, Slain1, Slc16a2, Slc22a4, Slc39a2, Slco2a1, Smarcc2, Smg7, Snx18, Sp6, Spag1, Srgap2, Stim1, Stip1, Tbl1xr1, Tceal8, Tdrd7, Tle6, Tm6sf1, Tmem87a, Tnfrsf22, Tnks2, Trim59, Trip10,
Tsc22d2, Tspan14, Tyw3, Ubald2, Ube2s, Ubtd1, Uevld, Unc119, Unc5a, Virma, Vwa5a, Wdfy1, Wdtc1, Whamm, Wnt10a, Xpot, Zdhhc2, Zfp362, Zfp407, Zfp612, Zfp715, Zfp748, Zfp933, Zgpat, Znrf1

Down-regulated or lower (250):
Dera, C130050O18Rik, Zfp41, Tlr11, Blm, Adgrd1, Abraxas1, Arl6, Thnsl1, Inip, Cep15, Prkag1, Card14, Zfp433, Sepsecs, Trgc4, Wdr11, Pdlim7, Sap30bp, Mettl23, Mettl2, Marchf7, 6330549D23Rik, Hvcn1, Pabir2,
Diablo, Csnk1g2, Limd2, Gm5752, Gm6563, Pip5k1b, Ufl1, Creb3, Tmem38a, Usp28, Htra3, Zfp91, Atxn7l2, Cysltr1, Ttc13, Cenpn, Map10, Borcs7, Supt7l, Zkscan7, Trem1, Nhlrc1, GM10571, Cdc25c, Vmac,
Drc1, Snx4, Dnase1, Syt5, Pitx2, Dcxr, AA415398, Lynx1, Rab4b, Akap10, Lrrn3, Lix1l, Wdr90, Zc3h6, Exosc9, Bptf, Hsd11b1, Nipal1, Dtd1, Armc9, Rad21, Tnfaip8l1, Mcrip1, Tmem134, Epc2,
Kiss1r, Usp49, Cyb5b, Plaur, Itgae, Gng7, Dok7, Rftn2, Zzef1, Rtp4, Adss1, Lrp12, Zcchc4, Ctla4, Pex12, Swap70, Tnni3, Ifitm10, Fhl4, Ints9, Nlrp2, Nfu1, Taf11, Gzma, Ift46,
Pwwp4a, Syt6, Col9a3, Pheta2, RP23-313J14.7, Jaml, Rell1, Sla2, Nphp4, Spint1, Gtf2h5, Itpr3, Zscan5b, Ssc5d, Aspdh, Xntrpc, Ca2, Usf2, Trim62, Gm8226, Trmt6, Rnf144b, Ap3s1-ps1, Trdmt1, Cbarp,
Mgl2, Use1, Zfp646, Dnajc6, Oxsm, Hsd17b10, Ptpn7, Rad54l, Rmnd5a, Dynlt2a2, Rbbp6, Teddm3, Ranbp1, Srsf5, Slc12a2, Cetn3, P2rx7, Wdr19, Dcaf5, Cd7, Mtmr7, Slc26a11, Sergef, Ccl4, Apol9a,
Crmp1, Nhej1, Islr, Gsn, Zmiz2, Stn1, Gm42420, Vmn1r4, Ttc5, Ctnnbip1, Gm8482, Smim30, Smim3, Brdt, Srsf2, Rad51d, Chst11, Pdk1, Rgcc, Gm42878, Xtbd1, Arid2, Egr1, Zcchc14, Slc35d2,
Retsat, Gm16867, Ssu72, Smug1, Il12b, Sgsh, Bpgm, Swsap1, Bace1, Immp1l, Setmar, Ciapin1, Pno1, Pnck, Zfp788, Lsm4, Nat8f4, Inca1, Sult6b2, Iqck, Cyp4f13, Atl1, Prmt1, Coro2a, B3galt5,
Gm17195, Cep290, Gm14391, Themis2, Sfxn1, L2hgdh, Diaph1, Alpk2, Pms1, Mtmr10, Trgc2, Prcc, Gcn1, Tnfsf13, Lrrc51, BC051142, Csf3r, Plpp5, Gpc2, Polr3h, Ppp2cb, Bcap29, Ermard, St6galnac2, Zfp64,
Cirbp, Cacna1i, Cd300e, Gm9938, Ubr5, Cfap298, Aven, Anapc16, Zfand2b, Per2, Itgb3, Trav11, Nkiras2, Trrap, Klrg2, Mblac1, Pcdhb5, AI182371, Gins2, Yif1a, Septin1, Tppp, Rbak, Nubp1, Rtl8b

Gene set: Immunoregulatory Cell-Derived Perforin Nonalcoholic GSE121328 1
Study: GSE121328
